# CHEMBL217125

Organism: Homo sapiens
Source: Harmonizome dataset DeepCoverMOA Drug Mechanisms of Action
Set type: drug perturbation
Association: gene-small molecule associations by differential expression of gene following small molecule perturbation
Measurement: protein expression by mass spectrometry

High expression (99):
- LEPROTL1 (leptin receptor overlapping transcript like 1)
- EEF2KMT (eukaryotic elongation factor 2 lysine methyltransferase)
- ALKBH5 (alkB homolog 5, RNA demethylase)
- HNRNPU (heterogeneous nuclear ribonucleoprotein U)
- SAYSD1 (SAYSVFN motif domain containing 1)
- TMEM200A (transmembrane protein 200A)
- B3GNT2 (UDP-GlcNAc:betaGal beta-1,3-N-acetylglucosaminyltransferase 2)
- AAGAB (alpha and gamma adaptin binding protein)
- TBC1D22B (TBC1 domain family member 22B)
- RPL35 (ribosomal protein L35)
- ERCC1 (ERCC excision repair 1, endonuclease non-catalytic subunit)
- RPL37 (ribosomal protein L37)
- FCHSD2 (FCH and double SH3 domains 2)
- HLA-B (major histocompatibility complex, class I, B)
- ZNF655 (zinc finger protein 655)
- AGPAT4 (1-acylglycerol-3-phosphate O-acyltransferase 4)
- KLHL21 (kelch like family member 21)
- POLR2L (RNA polymerase II, I and III subunit L)
- SPATA33 (spermatogenesis associated 33)
- BAIAP2 (BAR/IMD domain containing adaptor protein 2)
- TMEM222 (transmembrane protein 222)
- RASAL1 (RAS protein activator like 1)
- TNFAIP1 (TNF alpha induced protein 1)
- ABHD17A (abhydrolase domain containing 17A, depalmitoylase)
- ARL6IP6 (ARF like GTPase 6 interacting protein 6)
- TBC1D30 (TBC1 domain family member 30)
- ZFPM1 (zinc finger protein, FOG family member 1)
- USP48 (ubiquitin specific peptidase 48)
- PPP2CA (protein phosphatase 2 catalytic subunit alpha)
- NKX2-8 (NK2 homeobox 8)
- PPP1R2B (PPP1R2 family member B)
- TECPR2 (tectonin beta-propeller repeat containing 2)
- C18ORF21
- MICOS10 (mitochondrial contact site and cristae organizing system subunit 10)
- LYPLA2 (lysophospholipase 2)
- MRPL33 (mitochondrial ribosomal protein L33)
- DEPDC1B (DEP domain containing 1B)
- STX10 (syntaxin 10)
- SPRTN (SprT-like N-terminal domain)
- ST13 (ST13 Hsp70 interacting protein)
- ELOF1 (elongation factor 1)
- SERINC1 (serine incorporator 1)
- ZNF16 (zinc finger protein 16)
- KIAA1586 (KIAA1586)
- TMCO4 (transmembrane and coiled-coil domains 4)
- RNF14 (ring finger protein 14)
- ING4 (inhibitor of growth family member 4)
- H2AC18 (H2A clustered histone 18)
- NECTIN2 (nectin cell adhesion molecule 2)
- SYTL3 (synaptotagmin like 3)
- SH2B1 (SH2B adaptor protein 1)
- SUPT4H1 (SPT4 homolog, DSIF elongation factor subunit)
- RPE (ribulose-5-phosphate-3-epimerase)
- TMPO (thymopoietin)
- EWSR1 (EWS RNA binding protein 1)
- HAUS2 (HAUS augmin like complex subunit 2)
- CCNDBP1 (cyclin D1 binding protein 1)
- BICD1 (BICD cargo adaptor 1)
- CASKIN1 (CASK interacting protein 1)
- AMD1 (adenosylmethionine decarboxylase 1)
- EIF2B4 (eukaryotic translation initiation factor 2B subunit delta)
- FBRS (fibrosin)
- PARL (presenilin associated rhomboid like)
- TBC1D13 (TBC1 domain family member 13)
- H2BC20P (H2B clustered histone 20, pseudogene)
- SLC49A4 (solute carrier family 49 member 4)
- ABCF1 (ATP binding cassette subfamily F member 1)
- RPS29 (ribosomal protein S29)
- DENND5A (DENN domain containing 5A)
- HAUS8 (HAUS augmin like complex subunit 8)
- MDK (midkine)
- AVEN (apoptosis and caspase activation inhibitor)
- GNG5 (G protein subunit gamma 5)
- FOXC1 (forkhead box C1)
- AGAP2 (ArfGAP with GTPase domain, ankyrin repeat and PH domain 2)
- YBX3 (Y-box binding protein 3)
- COX5B (cytochrome c oxidase subunit 5B)
- PCSK6 (proprotein convertase subtilisin/kexin type 6)
- TRNP1 (TMF1 regulated nuclear protein 1)
- ARL15 (ARF like GTPase 15)
- DGAT1 (diacylglycerol O-acyltransferase 1)
- EVI5 (ecotropic viral integration site 5)
- DHCR24 (24-dehydrocholesterol reductase)
- PPT2 (palmitoyl-protein thioesterase 2)
- PABPN1 (poly(A) binding protein nuclear 1)
- SLC17A5 (solute carrier family 17 member 5)
- ATP5F1E (ATP synthase F1 subunit epsilon)
- ZBTB7A (zinc finger and BTB domain containing 7A)
- FCSK (fucose kinase)
- ACP1 (acid phosphatase 1)
- AEBP2 (AE binding protein 2)
- TTC9C (tetratricopeptide repeat domain 9C)
- AURKAIP1 (aurora kinase A interacting protein 1)
- UBL5 (ubiquitin like 5)
- MTHFD2 (methylenetetrahydrofolate dehydrogenase (NADP+ dependent) 2, methenyltetrahydrofolate cyclohydrolase)
- CEP152 (centrosomal protein 152)
- PRELID3B (PRELI domain containing 3B)
- AMZ2 (archaelysin family metallopeptidase 2)
- MIB2 (MIB E3 ubiquitin protein ligase 2)

Low expression (100):
- TTLL4 (tubulin tyrosine ligase like 4)
- VAV1 (vav guanine nucleotide exchange factor 1)
- MTUS2 (microtubule associated scaffold protein 2)
- PIP (prolactin induced protein)
- USPL1 (ubiquitin specific peptidase like 1)
- MYT1 (myelin transcription factor 1)
- NEK4 (NIMA related kinase 4)
- MARCHF7 (membrane associated ring-CH-type finger 7)
- USP6NL (USP6 N-terminal like)
- ZKSCAN1 (zinc finger with KRAB and SCAN domains 1)
- ZNF483 (zinc finger protein 483)
- AZGP1 (alpha-2-glycoprotein 1, zinc-binding)
- FBXL17 (F-box and leucine rich repeat protein 17)
- CTSH (cathepsin H)
- TMEM260 (transmembrane protein 260)
- B3GNT3 (UDP-GlcNAc:betaGal beta-1,3-N-acetylglucosaminyltransferase 3)
- BLTP1 (bridge-like lipid transfer protein family member 1)
- SLC2A13 (solute carrier family 2 member 13)
- DUS4L (dihydrouridine synthase 4 like)
- CEP128 (centrosomal protein 128)
- TMEM9B (TMEM9 domain family member B)
- XIRP2 (xin actin binding repeat containing 2)
- DNAH9 (dynein axonemal heavy chain 9)
- ADPRH (ADP-ribosylarginine hydrolase)
- RAPGEF5 (Rap guanine nucleotide exchange factor 5)
- TNFRSF10D (TNF receptor superfamily member 10d)
- TNXB (tenascin XB)
- ZNF440 (zinc finger protein 440)
- TOB2 (transducer of ERBB2, 2)
- MTMR10 (myotubularin related protein 10)
- UBXN8 (UBX domain protein 8)
- CREG1 (cellular repressor of E1A stimulated genes 1)
- ABCD4 (ATP binding cassette subfamily D member 4)
- DGKD (diacylglycerol kinase delta)
- RXYLT1 (ribitol xylosyltransferase 1)
- AGFG2 (ArfGAP with FG repeats 2)
- ZNF544 (zinc finger protein 544)
- DKK1 (dickkopf Wnt signaling pathway inhibitor 1)
- APAF1 (apoptotic peptidase activating factor 1)
- PUS3 (pseudouridine synthase 3)
- MCOLN1 (mucolipin TRP cation channel 1)
- SARDH (sarcosine dehydrogenase)
- CD99 (CD99 molecule (Xg blood group))
- OGFOD2 (2-oxoglutarate and iron dependent oxygenase domain containing 2)
- ADAM22 (ADAM metallopeptidase domain 22)
- SOCS2 (suppressor of cytokine signaling 2)
- MACIR (macrophage immunometabolism regulator)
- SLC25A36 (solute carrier family 25 member 36)
- CCDC90B (coiled-coil domain containing 90B)
- WDR54 (WD repeat domain 54)
- FBXO31 (F-box protein 31)
- GET1 (guided entry of tail-anchored proteins factor 1)
- SIN3B (SIN3 transcription regulator family member B)
- SLC9A7 (solute carrier family 9 member A7)
- HIPK2 (homeodomain interacting protein kinase 2)
- TINAGL1 (tubulointerstitial nephritis antigen like 1)
- PROSER1 (proline and serine rich 1)
- B3GALNT2 (beta-1,3-N-acetylgalactosaminyltransferase 2)
- SEZ6L2 (seizure related 6 homolog like 2)
- RFXAP (regulatory factor X associated protein)
- ATP7B (ATPase copper transporting beta)
- NDST1 (N-deacetylase and N-sulfotransferase 1)
- TMLHE (trimethyllysine hydroxylase, epsilon)
- MREG (melanoregulin)
- GID4 (GID complex subunit 4 homolog)
- CAMK1 (calcium/calmodulin dependent protein kinase I)
- RGPD2 (RANBP2 like and GRIP domain containing 2)
- RASSF7 (Ras association domain family member 7)
- CCDC158 (coiled-coil domain containing 158)
- MAPK9 (mitogen-activated protein kinase 9)
- DMWD (DM1 locus, WD repeat containing)
- ZNF670 (zinc finger protein 670)
- ARHGEF4 (Rho guanine nucleotide exchange factor 4)
- DPY19L2 (dpy-19 like 2)
- HNRNPC (heterogeneous nuclear ribonucleoprotein C)
- TRMT13 (tRNA methyltransferase 13)
- FOXM1 (forkhead box M1)
- ZNF92 (zinc finger protein 92)
- SEMG2 (semenogelin 2)
- RASSF8 (Ras association domain family member 8)
- UEVLD (UEV and lactate/malate dehyrogenase domains)
- DST (dystonin)
- PLEC (plectin)
- JPT1 (Jupiter microtubule associated homolog 1)
- IP6K2 (inositol hexakisphosphate kinase 2)
- MT-ND4 (mitochondrially encoded NADH dehydrogenase 4)
- FKBP1A (FKBP prolyl isomerase 1A)
- PNPLA2 (patatin like domain 2, triacylglycerol lipase)
- TMEM87A (transmembrane protein 87A)
- VDR (vitamin D receptor)
- KHK (ketohexokinase)
- SNX16 (sorting nexin 16)
- LAGE3 (L antigen family member 3)
- ABHD4 (abhydrolase domain containing 4, N-acyl phospholipase B)
- FKBP2 (FKBP prolyl isomerase 2)
- TPM1 (tropomyosin 1)
- APBA3 (amyloid beta precursor protein binding family A member 3)
- FTL (ferritin light chain)
- ATF6B (activating transcription factor 6 beta)
- ANKH (ANKH inorganic pyrophosphate transport regulator)

Link: https://pubchem.ncbi.nlm.nih.gov/compound/11993865
